Organism: Homo sapiens
Source: CM4AI KOLF21J CRISPRi Gene Perturbation Atlas, Harmonizome

Up-regulated genes (226):
ABCA8, ADAM29, ADAT3, ADGRE3, ADGRF4, AGPS, AKTIP, ALG10B, ALOX5AP, AMER3, ANAPC4, ANGPT1, ANKRD30A, ANKRD62, ANXA13, ANXA2, APBB1IP, APIP, ARCN1, ASB5, ASPDH, ATOH7, B3GALT6, BMP3, BOLA2,
BPNT1, BTNL3, C10orf71, C12orf71, C15orf40, C3orf85, C8G, C9orf50, CABP4, CABP7, CD163, CEACAM6, CEBPZ, CFAP184, CFAP44, CHUK, CIMAP1A, CKM, CLDN3, CLEC11A, CLEC12A, CLEC3A, CLEC4A, COLEC10, CPA4,
CPSF4L, CR1L, CSAG2, CST1, CYP26A1, DBP, DEFB109B, DEFB131B, DEFB135, DPAGT1, DUS2, DUSP10, DUSP8, EXTL3, F2RL2, FAT3, FBH1, FBXO36, FGD2, FRMPD1, GALP, GCM2, GCSAM, GDF7, GFAP,
GGT5, GJD3, GK3, GLUD2, GRAPL, GREM1, H2AC18, HAO2, HBG2, HIRIP3, HMX3, HOOK2, HPSE2, HSD17B13, HSPB2, IDI2, IL19, IL22RA1, IL36R, INSRR, ISL2, ISM2, JOSD2, KAZALD1, KCNS1,
LAD1, LAX1, LGR5, LMNB2, LRRC3, LRRC32, LRRN4CL, LTB4R2, LVRN, MAB21L4, MAFB, MAGEA9, MAGEB17, MAL, MCTS1, MFAP5, MICA, MINAR2, MPP4, MRFAP1L2, MRTFA, MS4A4A, MUCL3, MYCBPAP, MYZAP,
NACA2, NBPF11, NBPF8, NCBP2L, NDP, NFKBIE, NLGN3, NPBWR1, NPIPA9, NPLOC4, NR6A1, NRBP1, NUDCD2, NUPR1, OR13G1, OR51B5, OR51I2, OR8J1, OR9A4, OTUD6A, P2RX3, P2RY8, PCDHA6, PCDHAC1, PCDHB6,
PCDHGB1, PGM5, PLA2G12B, PMIS2, POU2F3, PPCDC, PRSS33, PRSS54, PTCRA, PXT1, QRFP, RBM10, RBMXL2, RCAN3, RGPD5, RGS21, RNF130, ROPN1L, RP1, RSPO3, SAA1, SCNN1G, SCRT1, SCUBE3, SELPLG,
SFRP2, SH3BP1, SH3GLB2, SLC22A13, SLC22A7, SLC6A19, SLC6A2, SLC6A4, SLC71A2, SLCO1C1, SNPH, SP5, SPATA3, SPINK14, SSMEM1, STARD6, SULT1E1, SYT2, TAF11, TAS2R43, TCN1, TCP11X2, TEAD1, TFEB, TLR9,
TMCO1, TMEM235, TMPRSS11A, TPPP, TRAF7, TSSK1B, TTC22, TTC29, TTR, TUBB8, TXNDC8, TYRP1, UCHL3, UGT2A1, UPK3BL2, USP49, WDR86, WEE2, WFDC10A, ZC3H11D, ZCCHC12, ZMAT2, ZMYND10, ZNF263, ZNF404,
ZNF627

Silenced gene: NME4
